# BRD-K05204496

Organism: Homo sapiens
Source: Harmonizome dataset LINCS L1000 CMAP Chemical Perturbation Consensus Signatures
Set type: small molecule perturbation
Association: gene-small molecule associations by differential expression of gene following small molecule perturbation
Measurement: gene expression by L1000 assay

Increased expression (3):
MAP7, LINC00623, MFGE8

Decreased expression (2):
GAPDH, EPHB2
